# Rifaximin_SW 1271

Organism: Homo sapiens
Source: Harmonizome dataset Tahoe Therapeutics Tahoe 100M Perturbation Atlas
Set type: drug perturbation
Association: gene-drug perturbation associations by differential expression of gene following drug perturbation
Measurement: gene expression by RNA-seq

Rifaximin perturbation in SW 1271 cell line (Tahoe Therapeutics)

Increased expression (100):
IGFBP3, SMYD3, RBM39, HSP90B1, ERRFI1, IARS1, VIM, UACA, DERA, APOLD1, CEP250, TRA2A, OGA, TAF15, RPLP1, HILPDA, SF3B1, HERC4, CWF19L2, GFPT1, STAT3, NAV2, HNRNPA2B1, SEC62, CCNT2,
SEPTIN7, HNRNPH1, RPS21, PIBF1, DNAAF9, GIGYF2, ARL15, ANKRD12, GPC6, N4BP2L2, SNX14, LEPROT, NCOA6, SLC35F5, IFIH1, PLEKHA5, DLG1, PTPN11, TPT1, PABPC1, CANX, RAB33B, UBXN4, USP34, CEP95,
NSD1, RPL35A, HSPA5, B2M, STAT1, HELZ, MMP1, FNIP1, ZMYND8, PALS1, MAP4K4, KIF4A, RSRC1, CCDC88A, MAP3K5, LARS1, PDGFA, PSMD12, TIAL1, YLPM1, TBC1D5, ITSN2, XPO6, KIAA1958, HJURP,
EIF1, PTK2, UBE2E2, FAM3C, PNPLA8, DNM1L, YAP1, ANKRD17, RTN4, CDKAL1, ZC3H15, ATRN, GNA12, INSIG2, ANKRD37, RARS1, COPB1, FAM13A, FKBP8, PSMA1, PJA2, SMC4, SERINC1, MACF1, DNAJC1

Decreased expression (100):
GAPDH, CD44, HIVEP2, POTEF, TMSB10, VMP1, UBC, CRIM1, HNRNPC, ENO1, RALY, PKM, BIRC3, ATXN1, GLG1, IPO7, CTNNB1, SPAG9, NPM1, WNK1, MBD5, SPRED2, CELF1, PHLDB2, CREBRF,
CSDE1, ABR, EGR1, EEF2, EFNA5, AKT3, DYRK1A, GPRC5A, G3BP1, MARCHF6, ASAP2, MTMR3, UBE2H, MKLN1, ATG7, PDE8A, FGD6, PCCA, NEDD4, CHD1, MPRIP, OSMR, SS18, RAB10, FBXL7,
BPTF, PRP4K, YWHAZ, OXSR1, BRAF, SSH1, GLS2, IMMP2L, SERPINE2, IRAK2, AHNAK, FAM193A, TMCC1, ARIH1, DYNC1H1, NAMPT, ATXN2, ARHGAP26, CTTN, GNAS, ETV1, FBXL17, ASXL1, VPS13C, MBNL2,
PPP6R3, NR3C1, KHSRP, ANKRD28, IQGAP1, CAV1, CSNK1E, SETD5, PUM2, MYO6, BRIP1, TES, RPS16, DIAPH3, H3-3B, FIP1L1, RPS3, RACK1, TMTC2, NCEH1, RPS8, LIMS1, ARB2A, PRPF8, CUX1
